# CRCGN016_MCF10A.TP53.M_24H:A12

Organism: Homo sapiens
Source: Harmonizome dataset Carcinogenome Chemical Perturbation Carcinogenicity Signatures
Set type: small molecule perturbation
Association: gene-small molecule perturbation associations by differential expression of gene following small molecule perturbation
Measurement: gene expression by L1000 assay

1-benzyl 2-butyl phthalate 11.28 um perturbation at 24 h in MCF10A.TP53.M (Carcinogenome)

Increased expression (5):
TLR4 CXCR4 MAPKAPK5 FZD7 TOMM34

Decreased expression (12):
- GOLT1B (golgi transport 1B)
- CDC20 (cell division cycle 20)
- MT1X (metallothionein 1X)
- PARP2 (poly(ADP-ribose) polymerase 2)
- CCDC86 (coiled-coil domain containing 86)
- CANT1 (calcium activated nucleotidase 1)
- HMG20B (high mobility group 20B)
- MT2A (metallothionein 2A)
- TRIB3 (tribbles pseudokinase 3)
- ELOVL1 (ELOVL fatty acid elongase 1)
- ANGPTL4 (angiopoietin like 4)
- SORBS3 (sorbin and SH3 domain containing 3)
